CRCGN017_MCF10A.TP53.M_24H:N04
Homo sapiens, Harmonizome dataset Carcinogenome Chemical Perturbation Carcinogenicity Signatures

3,3'-dimethylbenzidine.2hcl 98.8 um perturbation at 24 h in MCF10A.TP53.M (Carcinogenome)

Set type: small molecule perturbation
Association: gene-small molecule perturbation associations by differential expression of gene following small molecule perturbation
Measurement: gene expression by L1000 assay

Increased expression (8):
- FGFR4 (fibroblast growth factor receptor 4)
- HBA1 (hemoglobin subunit alpha 1)
- SCRIB (scribble planar cell polarity protein)
- ZBTB35 (zinc finger and BTB domain containing 35)
- CNDP2 (carnosine dipeptidase 2)
- CPOX (coproporphyrinogen oxidase)
- TMEM9B (TMEM9 domain family member B)
- AUH (AU RNA binding methylglutaconyl-CoA hydratase)

Decreased expression (15):
- SCYL3 (SCY1 like pseudokinase 3)
- YARS2 (tyrosyl-tRNA synthetase 2)
- DNM1L (dynamin 1L)
- BAG3 (BAG cochaperone 3)
- RXYLT1 (ribitol xylosyltransferase 1)
- PPP2R5E (protein phosphatase 2 regulatory subunit B'epsilon)
- MED21 (mediator complex subunit 21)
- NRIP1 (nuclear receptor interacting protein 1)
- INTS13 (integrator complex subunit 13)
- DDX11 (DEAD/H-box helicase 11)
- LEMD3 (LEM domain containing 3)
- MLF2 (myeloid leukemia factor 2)
- GPS1 (G protein pathway suppressor 1)
- GRWD1 (glutamate rich WD repeat containing 1)
- CAPRIN2 (caprin family member 2)
